RRD-251
Homo sapiens, Harmonizome dataset DeepCoverMOA Drug Mechanisms of Action

Link: https://pubchem.ncbi.nlm.nih.gov/compound/234811
Set type: drug perturbation
Association: gene-small molecule associations by differential expression of gene following small molecule perturbation
Measurement: protein expression by mass spectrometry

High expression (95):
TPM4, TPM3, TPM1, SPATA2, DUSP14, SIMC1, DBI, CPPED1, CD99, ANKS6, HPCAL4, FTL, TRIM16, BAG4, STMN2, SUCO, SPC24, INPP5E, YAP1, PTMS, POLR2M, MXRA7, TPM2, PPP1R2, ATP6V1F,
S100A6, TXN2, GTF2IRD1, FSTL1, CD58, PAIP2, VSNL1, PEA15, SLC2A3, S100A4, TRAM2, NDST1, CLTB, CDA, NUP62, ZNF428, ZNF714, KCNAB2, PSME1, NAP1L1, ATP5IF1, OSTF1, ENTPD2, ELK1, TANK,
SLC44A2, HLA-B, B4GALT2, CHTF8, MRPL33, BCL9, SOD2, SOD1, CALM2, F8A1, HYPK, BAG3, ZNF526, ZYX, AGFG2, VSIR, ZNF771, SGTA, LSM3, BACH1, SINHCAF, TOB1, MAP3K11, STING1, UQCC6,
ZNF580, TNS4, SF3B4, STMN1, SLC1A3, NDUFV2, RING1, ZNF185, TNFRSF6B, RNASET2, NAXE, TMSB10, MYL6, PEX14, SMC1B, RIMOC1, CAMK1, RPLP2, UNG, AP1S2

Low expression (100):
TTLL4 VAV1 MTUS2 MYT1 NEK4 USP6NL ABCC5 ADPRH KMT2E FRMD6 TNFAIP1 ZKSCAN1 TMEM200A SYNE1 SPATA33 MMP14 TNXB RCBTB1 TMEM222 AREL1 ZNF280B PSRC1 CEP112 GRTP1 LSM11
MAGI3 FCSK QSOX2 CEP290 ABHD4 MLXIPL DMWD TUBA1C TOP1MT SNRNP48 CHKB MAPK9 EIF2B4 GATC ALG3 RNASEL CBFA2T2 RPL37 ARL13B CCDC71 SYTL3 FBXO31 L1RE1 COA6 FNIP1
WNT10B PES1 SIVA1 PAAF1 PIP RP9 CENPS FBXO42 SLC25A21 MTF1 OTC FN1 TRAF4 ACTBL2 GAS6 RNF26 METTL9 LAMTOR2 EEF2KMT NOL12 NADK MAN2C1 CCDC77 MOCS1 SRPX
SENP5 CLCN2 PLEC MT2A MAGEA12 CCNF SQSTM1 NET1 R3HDM4 ADAT2 KIAA0586 UPP1 ABCD4 CHST14 SCRN3 TMOD2 PARL MGAT4B ARHGAP23 GTF3A GALNT14 FHIP2B SERPINB8 MRPL35 DAB2IP
